CREM
Homo sapiens, Harmonizome dataset CM4AI KOLF21J CRISPRi Gene Perturbation Atlas

cAMP responsive element modulator. This gene encodes a bZIP transcription factor that binds to the cAMP responsive element found in many viral and cellular promoters. It is an important component of cAMP-mediated signal transduction during the spermatogenetic cycle, as well as other complex processes. Alternative promoter and translation initiation site usage allows this gene to exert spatial and temporal specificity to cAMP responsiveness. Multiple alternatively spliced transcript variants encoding several different isoforms have been found for this gene, with some of them functioning as activators and some as repressors of transcription. [provided by RefSeq, Jul 2008] (NCBI Entrez Gene Database, 1390)

Set type: gene perturbation
Association: gene-gene perturbation associations by differential expression of gene A following perturbation of gene B
Measurement: gene expression by RNA-seq

Increased expression (196):
HIGD1C, SSTR3, ASB12, SIGLEC7, OLIG1, LYVE1, PAX5, OR2J2, CXorf65, OSR2, NCF1, CELA3B, ANKRD22, IGFL2, CTRC, FAM180B, MAP3K7CL, SLC6A7, FCRL5, MYOM3, BRINP2, GPT, SNAI2, CYP4B1, IL23R,
RNASE9, IL18R1, RPEL1, CPLX4, LGALS2, ATOH1, MMP20, PNMA5, NAA11, OC90, CELA1, PSCA, NCKAP1L, CSRP3, CD6, GJA3, APOBEC3A, GPR33, AVPR1A, SELP, STING1, STYXL2, VSIR, H2AP, ODAPH,
H1-8, OR52P1, CIMAP1B, CIMAP1C, EXOC1L, PRR20G, CIMIP2C, CIMIP2A, TMPRSS3, SAG, ASB4, NRN1, OR2A1, PCDHA2, TRIM60, CD48, CATSPER1, SLC22A25, GDF10, BARX2, PGLYRP2, PLEK2, GPR88, GATA6, HTR3C,
MAGIX, GRAP, SRPK3, OR56B2, KLF4, SMYD1, CIDEA, IL12A, FIGLA, SLFN12L, TRIM22, GPR119, MUC15, ALOX5AP, PRPH, LPAR5, KCNV1, ESAM, WFDC6, DGCR6, CERKL, C18orf63, AKNAD1, OR56A4, NOG,
KLHL41, MEFV, CLIC3, TREH, GABRR2, CGB7, PLGLB2, TPPP2, LST1, ART1, TEX38, IFNE, STRC, ANGPTL3, AREG, WNK4, MNX1, PLA2G1B, NPC1L1, GJC2, TTC24, CTSW, CLCA1, MT1M, GSTA1,
CETP, DCN, GRAP2, NKX6-1, ABLIM3, KRT39, CD22, OR2A5, SHOX, ZNF281, SCX, CDKL4, TERF2IP, RBPMS, CYP3A7, ZNF135, SCD, ZFP36L1, DNAH11, ASNS, DPRX, PEMT, WBP2NL, RFX5, TPRG1,
MYSM1, IL40, KCNG2, AGFG1, AASDHPPT, B3GNT5, LRRC41, ADGRG6, PLET1, FOXN4, PTPN22, ARL5C, HTR4, PRDM6, CNDP1, PSMB10, TSPYL2, IKBKE, NUDCD3, PCSK6, BAIAP2L1, ATOH7, SIK3, ZHX3, CLEC2L,
TFB1M, ZNF580, PCDH10, MTERF4, PPP1R13B, C1orf87, RAP1GAP, DCP1A, AKAP6, SP8, CSNK1G1, FAM20A, ADCY8, WAPL, KRABD4, DIXDC1, PDLIM5, LRIG1, LIPT2, ITPR2, BTK

Decreased expression (97):
- PNMA6F (PNMA family member 6F)
- DQX1 (DEAQ-box RNA dependent ATPase 1)
- SLC51B (SLC51 subunit beta)
- TMPRSS15 (transmembrane serine protease 15)
- ZNF404 (zinc finger protein 404)
- OXER1 (oxoeicosanoid receptor 1)
- VPREB3 (V-set pre-B cell surrogate light chain 3)
- EXOC3 (exocyst complex component 3)
- ZNF575 (zinc finger protein 575)
- ACVRL1 (activin A receptor like type 1)
- SLC25A45 (solute carrier family 25 member 45)
- PDYN (prodynorphin)
- AKR7L (aldo-keto reductase family 7 like (gene/pseudogene))
- SLC6A3 (solute carrier family 6 member 3)
- SPATA31G1 (SPATA31 subfamily G member 1)
- HHEX (hematopoietically expressed homeobox)
- ACTL10 (actin like 10)
- LOC124902436 (talanin)
- BTNL2 (butyrophilin like 2)
- SPATA9 (spermatogenesis associated 9)
- SPEF2 (sperm flagellar and cilia associated 2)
- ANKS4B (ankyrin repeat and sterile alpha motif domain containing 4B)
- CASQ1 (calsequestrin 1)
- FNDC1 (fibronectin type III domain containing 1)
- KCTD12 (potassium channel tetramerization domain containing 12)
- SLC6A13 (solute carrier family 6 member 13)
- C1orf105 (chromosome 1 open reading frame 105)
- TDRD10 (tudor domain containing 10)
- PARP4 (poly(ADP-ribose) polymerase family member 4)
- PLCG2 (phospholipase C gamma 2)
- IL15RA (interleukin 15 receptor subunit alpha)
- IFI27L2 (interferon alpha inducible protein 27 like 2)
- CEBPA (CCAAT enhancer binding protein alpha)
- ADSL (adenylosuccinate lyase)
- TPR (translocated promoter region, nuclear basket protein)
- ELFN1 (extracellular leucine rich repeat and fibronectin type III domain containing 1)
- MED4 (mediator complex subunit 4)
- RHOF (ras homolog family member F, filopodia associated)
- ZNF561 (zinc finger protein 561)
- VAMP5 (vesicle associated membrane protein 5)
- FUNDC1 (FUN14 domain containing 1)
- NBEA (neurobeachin)
- KEL (Kell metallo-endopeptidase (Kell blood group))
- ABCC1 (ATP binding cassette subfamily C member 1 (ABCC1 blood group))
- CANT1 (calcium activated nucleotidase 1)
- EGFL7 (EGF like domain multiple 7)
- CD300A (CD300a molecule)
- DRAP1 (DR1 associated protein 1)
- DUOX1 (dual oxidase 1)
- INSM1 (INSM transcriptional repressor 1)
- RPP21 (ribonuclease P subunit p21)
- ZNF892 (zinc finger protein 892)
- ACTR3C (actin related protein 3C)
- SREK1IP1 (SREK1 interacting protein 1)
- TCFL5 (transcription factor like 5)
- ZMAT1 (zinc finger matrin-type 1)
- SWT1 (SWT1 RNA endoribonuclease homolog)
- RHEB (Ras homolog, mTORC1 binding)
- FRMD1 (FERM domain containing 1)
- MLLT1 (MLLT1 super elongation complex subunit)
- APELA (apelin receptor early endogenous ligand)
- C11orf42 (chromosome 11 open reading frame 42)
- CARD14 (caspase recruitment domain family member 14)
- CCDC170 (coiled-coil domain containing 170)
- TRPA1 (transient receptor potential cation channel subfamily A member 1)
- ZWILCH (zwilch kinetochore protein)
- RASGEF1A (RasGEF domain family member 1A)
- WDR62 (WD repeat domain 62)
- CAMKK2 (calcium/calmodulin dependent protein kinase kinase 2)
- UBLCP1 (ubiquitin like domain containing CTD phosphatase 1)
- PRAG1 (PEAK1 related, kinase-activating pseudokinase 1)
- GNL3 (G protein nucleolar 3)
- EIF2B2 (eukaryotic translation initiation factor 2B subunit beta)
- HMGN3 (high mobility group nucleosomal binding domain 3)
- SCRG1 (stimulator of chondrogenesis 1)
- NIF3L1 (NGG1 interacting factor 3 like 1)
- PFN1 (profilin 1)
- ITSN2 (intersectin 2)
- NPRL3 (NPR3 like, GATOR1 complex subunit)
- GIGYF2 (GRB10 interacting GYF protein 2)
- RPL36 (ribosomal protein L36)
- TYW1 (tRNA-yW synthesizing protein 1 homolog)
- CCDC85B (coiled-coil domain containing 85B)
- LATS2 (large tumor suppressor kinase 2)
- PLCXD2 (phosphatidylinositol specific phospholipase C X domain containing 2)
- NOB1 (NIN1 (RPN12) binding protein 1 homolog)
- SS18 (SS18 subunit of BAF chromatin remodeling complex)
- EXOG (exo/endonuclease G)
- ZNF408 (zinc finger protein 408)
- AQP11 (aquaporin 11)
- KHDC1 (KH domain containing 1)
- VCF1 (VCP nuclear cofactor family member 1)
- GEN1 (GEN1 structure-specific endonuclease)
- SFR1 (SWI5 dependent homologous recombination repair protein 1)
- ZNF292 (zinc finger protein 292)
- TBC1D24 (TBC1 domain family member 24)
- ELAVL2 (ELAV like RNA binding protein 2)
